# BRD-K82440152

Organism: Homo sapiens
Source: Harmonizome dataset LINCS L1000 CMAP Chemical Perturbation Consensus Signatures
Set type: small molecule perturbation
Association: gene-small molecule associations by differential expression of gene following small molecule perturbation
Measurement: gene expression by L1000 assay

Increased expression (47):
- NFATC3 (nuclear factor of activated T cells 3)
- DYNC2H1 (dynein cytoplasmic 2 heavy chain 1)
- DPAGT1 (dolichyl-phosphate N-acetylglucosaminephosphotransferase 1)
- RALGPS2 (Ral GEF with PH domain and SH3 binding motif 2)
- NLRP2 (NLR family pyrin domain containing 2)
- EML1 (EMAP like 1)
- TPT1 (tumor protein, translationally-controlled 1)
- MNAT1 (MNAT1 component of CDK activating kinase)
- CHTOP (chromatin target of PRMT1)
- THAP11 (THAP domain containing 11)
- ELF5 (E74 like ETS transcription factor 5)
- RHOBTB1 (Rho related BTB domain containing 1)
- TPPP3 (tubulin polymerization promoting protein family member 3)
- FXYD3 (FXYD domain containing ion transport regulator 3)
- MSL3 (MSL complex subunit 3)
- BTBD3 (BTB domain containing 3)
- RPL38 (ribosomal protein L38)
- ZNF202 (zinc finger protein 202)
- PCDHA9 (protocadherin alpha 9)
- IDH3B (isocitrate dehydrogenase (NAD(+)) 3 non-catalytic subunit beta)
- PPIB (peptidylprolyl isomerase B)
- SLCO1A2 (solute carrier organic anion transporter family member 1A2)
- WLS (Wnt ligand secretion mediator)
- SLC27A6 (solute carrier family 27 member 6)
- SYCP2 (synaptonemal complex protein 2)
- AGBL2 (AGBL carboxypeptidase 2)
- ITPA (inosine triphosphatase)
- MUC16 (mucin 16, cell surface associated)
- IFNA16 (interferon alpha 16)
- TAS2R14 (taste 2 receptor member 14)
- FABP2 (fatty acid binding protein 2)
- RPS25 (ribosomal protein S25)
- LAMA2 (laminin subunit alpha 2)
- RAF1 (Raf-1 proto-oncogene, serine/threonine kinase)
- AFG2B (AAA ATPase AFG2B)
- TNFRSF21 (TNF receptor superfamily member 21)
- PPP1R3A (protein phosphatase 1 regulatory subunit 3A)
- CCR4 (C-C motif chemokine receptor 4)
- RIPPLY3 (ripply transcriptional repressor 3)
- ZNF750 (zinc finger protein 750)
- ZNF133 (zinc finger protein 133)
- SYNM (synemin)
- FABP5 (fatty acid binding protein 5)
- TACC2 (transforming acidic coiled-coil containing protein 2)
- CLXN (calaxin)
- SLC25A6 (solute carrier family 25 member 6)
- ITSN2 (intersectin 2)

Decreased expression (74):
PGAM1, TXNDC9, GHRHR, ETNPPL, MMP13, GCGR, KIF1A, EPHB2, DTX3, CLDN14, GLUD1, ACSM5, H2AC18, BEND5, TMPRSS6, CYP2C8, NEUROD2, RDH16, OMP, TPSG1, AIM2, NAT2, CPNE6, TNPO1, CFAP410,
NUCKS1, KIF26B, INSIG1, PAK6, HPD, EIF5B, MAP2K5, BIK, P2RX6, CORT, CRYGC, RASL10A, EHHADH, PTCH2, KCNQ1DN, RAB6B, FOXB1, PPAN, HGFAC, SLC22A1, ENO2, LDLR, NDUFA2, BSN, EPHB1,
MTHFR, CLOCK, FAM215A, ARHGAP28, ASIC4, SHANK1, LHX6, NKX2-8, AMBN, DLG4, CRYAA, PDE6A, LYL1, MYT1L, GOLPH3L, PDK1, CRK, CDX1, EEF1AKMT2, NFATC4, TTC9, MASP2, ADGRL3, LHX5
